Set: CPC010 VCAP 6H-cyproheptadine hydrochloride-10.0
Species: Homo sapiens
Database: Enrichr library LINCS L1000 Chem Pert
Set type: genes differentially expressed after treatment with a drug or compound
Resource: https://clue.io/

Up-regulated or higher (53):
ADAMTS7, AGO2, AKAP13, AKT1, AMDHD2, APOE, AQP1, ARHGAP33, ARHGAP35, ARL4D, ATP6V1C1, BHLHE40, BTD, CALU, CAPG, CCDC91, CCT8, CDKN2D, COX7A2, CXCR5, CYLD, CYTH1, DCAF6, DSG2, EN1,
ENDOU, FTSJ1, FUBP1, GAPDH, HDAC6, HEMK1, HOMER2, IER3IP1, ITCH, KCND3, KIF5B, LAMB4, LOX, LPCAT4, OPRM1, PLCB3, PMS2P5, SKIC2, SLC19A4P, SLC26A1, SPAG7, TANK, TMCO1, TMT1A, TNK2,
UBR7, VIPAS39, XBP1

Down-regulated or lower (11):
CENPC AHSA1 FKBP14 CIB2 EML3 CCNC STAT5B CR2 EGFR COG7 MARCKS
